Organism: Homo sapiens
Source: Harmonizome dataset LINCS L1000 CMAP CRISPR Knockout Consensus Signatures
Set type: gene perturbation
Association: gene-gene associations by differential expression of gene A following perturbation of gene B
Measurement: gene expression by L1000 assay

Increased expression (249):
C3, ANOS1, MGLL, ADGRG2, AZGP1, JMJD6, LGALS3BP, IFI16, HSPB8, RGCC, ABLIM1, NEFH, SFRP1, FABP4, NELL2, IRS2, TCN1, BHLHE41, CAV2, TGFBR2, CD40, CAV1, G0S2, TFF1, MET,
PODXL, EPB41L3, CXCL1, ASAP1, RET, MCAM, PDZD2, PTCH1, TGM2, SIK1, SLC39A6, TCIM, ACSL1, ATP1A2, CCN2, CXCL8, SORD, LHFPL6, EEF1A2, RARRES2, LAMB1, PSAT1, IFI27, COL15A1, HSPA1A,
GBP1, ALDH1A1, FHOD3, CSRP2, GABRE, BAG3, SCUBE2, ABCA8, CH25H, PFKFB3, LIMCH1, HNRNPA1, CYP4B1, SORBS1, NID1, PLAAT3, THBD, CNTN1, CX3CR1, CRYAB, LMO2, SEMA3B, WNT5A, IRS1, PSAP,
PBX1, IGF1, SYNM, CCL4, STOM, VWF, DST, MXRA5, HLA-DPA1, PTGER4, TSPAN8, PDE4B, CAVIN1, NR4A1, ITM2A, HECA, IL1B, AQP3, HBEGF, LXN, A2M, RBPMS, PLAT, COL4A2, SLC7A5,
CHRDL1, AOX1, MX1, NES, JAK1, ADAMTSL3, EGR2, SLC43A3, COL4A1, RUNX3, KLF6, PLEKHA5, KANK2, GALNT7, RGS1, STC1, NEBL, GBP2, C7, FILIP1L, OSBPL10, CXCL6, CST1, GPM6B, TM9SF3,
TGFBR3, ALOX5AP, LOXL2, ESYT1, SEC14L1, ZNF185, STK17A, PSCA, FZD10, MATN2, PCSK5, FGFR1, PCMTD2, LSM5, TNNC1, VCL, MPDZ, LRP4, OGN, FAM107A, CPM, RASIP1, MYLK, CDH5, RGS5,
TFAP2C, TNFSF10, MTUS1, MLPH, SPRY2, DKK2, PDK4, CCNA2, S100P, EHD3, SAMD4A, FBLN5, STAT6, PTPRZ1, PUF60, MKNK2, DCHS1, SCRIB, NRCAM, IER2, HSPA5, NAV2, FBP1, MMP3, VLDLR,
NR4A2, LAMA2, XPO7, TMEM100, SLC30A1, OLFML2A, SLC4A4, RREB1, KCNK3, SNAP25, STX16, GOLGA8A, ECPAS, GPC3, RHOBTB3, PALLD, EPHA2, MYRF, BST2, SGK1, BCAR3, ZYX, CXCL5, EDNRA, TNS1,
IFIT3, MAGED2, AXL, CARD10, PDZK1IP1, SPARC, SCGB2A1, ZFAND5, KANK1, MSN, MYOF, FSTL1, SPRY4, ARHGEF10, NOLC1, RBMS1, SEMA4D, CALCB, ACADVL, IL6, LASP1, STK10, TBC1D8, PLLP, MACF1,
NDNF, P3H2, ITPRID2, CD93, FOSB, PLAUR, HCLS1, TSPAN13, RAPGEF2, HEATR1, NFE2L3, FOXO1, PRDX2, AKR1B1, SLC7A11, MALT1, PXDN, KCNJ15, EGR1, ZHX2, ABHD6, MT1X, GARRE1, TBX3

Decreased expression (249):
GAPDH SIRT3 CD9 KRT6A PCP4 TPSAB1 SFN IGFBP2 TIMM22 DSP SLC25A14 FST TIMM9 COMMD8 CHKB GALNT1 FAM171A1 SPRR1B AP3S1 S100A9 SCN3A GLS CSTA KRT6B ENC1
H1-0 RPS5 PRKAR2B PERP SELENOP NRGN CASP2 ENO1 MLF1 SPTSSA H2AC25 MYB S100A14 EIF3L HTRA1 VTCN1 EREG RNASE1 S100A7 PLCB1 FOXG1 GARS1 F12 PRSS3 KRT19
STK26 S100A8 CACNA1A ANO3 ZG16 CLCA1 EIF4E2 FOXC1 IL17RB PRDX4 PRSS8 PSMG2 EFHC2 MICAL2 POLG2 CRYL1 SLC5A6 SPRR1A ALDH3A2 KRT16 JCHAIN HMGB3 PCK1 KRT5 RPL29
TIPRL GCA BAD ICA1 SERPINB2 H1-2 NUTF2 IFITM2 FAR2 DEF8 LRRC40 GLO1 AMDHD2 ORC4 RPL10A ARPC4 DNMT3A CTNNB1 KRAS DCK IFI30 CCNG2 ACAT2 CDC42 CCL18
PTK2B LSM2 FAM30A IGFBP5 SUCLG1 CA12 ZNF124 SNX11 CD84 COPS4 NDUFV2 PSMB3 SFTPA2 VASP AOC1 GRWD1 RAB25 NFAT5 COMP NMU CLDN7 SPINK5 COL2A1 MYCN ANXA4
PFDN5 CLDN3 TRAPPC2L APOBEC3G HPRT1 NUPR1 AGFG1 KDELR3 DYNLT1 ADK HNRNPL CTNND1 NSL1 EIF5A ZNHIT1 SNRPG MPC2 LGALS2 POLR2L TMEM158 APOBEC3B ADORA2B DAPK1 TIMM8B MRPL49
EFNB3 CRIPT COX7A2 TMEM168 HPSE RGS14 FAM117A CD200 INPP5A TYMS ATP6V1F STK16 ADH5 TFDP2 P2RX1 SINHCAF DCTN3 IFI6 DDN FGFBP1 PHTF2 ARF3 FOXJ1 SULT1B1 IFITM1
UGT2B17 MYL12B COMMD3 REG1B CPA3 CLEC3B PDCD10 CYP1B1 APOA1 SLC26A3 LTBP1 TMEM126B COX7A2L GUCY1B1 LYN COPE JUP FXYD2 HMGCR NUSAP1 BANF1 CCN5 MRPL28 RPL12 AP5M1
SIX3 NOP53 ABHD3 P4HA1 PSMA6 SI GSTO1 F2RL1 PGAM1 MPC1 RIPOR2 MMP9 CXCL13 UBE2E1 S100A2 NUDT11 EEF1B2 THAP12 NDUFB5 CBY1 ZNF277 ATP5PB CHRNA3 CNIH1 LDHA
GPN1 POLR2F GOLT1B RPL35 CDC42EP3 ICAM2 HMGN4 EMX2 SDHAF3 RPL35A GUCY1A1 REG1A ASGR2 MDM4 GLB1L2 PKM CYB5A SEH1L ZNF652 POLR2G ITGB3BP MRPL11 CCN3 SNX3

Gene list: TRPT1
tRNA phosphotransferase 1.  (NCBI Entrez Gene Database, 83707)
Link: https://ncbi.nlm.nih.gov/gene/83707
